Organism: Homo sapiens
Source: Harmonizome dataset LINCS L1000 CMAP Chemical Perturbation Consensus Signatures
Set type: small molecule perturbation
Association: gene-small molecule associations by differential expression of gene following small molecule perturbation
Measurement: gene expression by L1000 assay

Increased expression (313):
ZNF609, RNF111, KIF24, DEPDC5, HERC2, ZNF180, AGTR2, GOSR1, INTS9, ATXN8OS, ZNF510, OR1E1, USP20, ADPGK, PRDM10, IKBKB, ZNF562, KIR3DL1, PSMD11, RFPL3, PLCXD1, QTRT2, ABCC5, CEACAM3, FSCN1,
MTMR1, SERPINB13, TIAM2, OR7A17, GABPB1, CNOT1, AQR, PHIP, FYCO1, TRHR, SETDB1, TAS2R1, HDAC4, SETD1B, PVT1, CHD8, GK3, C6orf47, OR11A1, PLA2G7, NFX1, TP63, RAB36, NCOA6, RAB15,
SNX27, IL13RA1, FCER1A, PER2, DNAJC16, ZNF236, CUX1, DCP1A, MYO7B, FMOD, PPBPP2, ADGRG6, MTNAP1, ACTL8, TRIM66, LALBA, DUSP4, SEMA4A, LYN, PALB2, SLC6A14, ACAD8, IFNA16, HS2ST1, MTM1,
AGO4, ZNF629, LRP12, RANBP6, NOL4, CA1, CTAGE1, NEIL3, ZNF506, LPGAT1, CSN2, JAK2, LCMT2, INTS14, ZSCAN32, HTR2B, IRS1, MS4A5, LRP4, MMP12, DENND1B, BIN3, SLCO1A2, ABCF3, STRADA,
SLTM, MBD1, LRP2BP, LRIG1, OR3A3, MAU2, ENTPD3, PDE10A, PGR, MTOR, CHRM2, KCNJ6, REN, MAK, SLC61A1, SLC25A5, ZNF592, SLAMF8, TUBGCP4, CADPS2, LRP8, MCM3AP, SETD6, NFRKB, HOXD11,
UBE4A, USP12P1, SETD4, DHX8, CHAF1B, AKT1, CDK2, ZC3H11A, FAM153A, RALGAPB, ZC3H4, SEMA6D, SYNRG, MAN2A2, AIPL1, REC8, CLEC4E, GRIN2B, CLBA1, RASA4, LINC00472, INPP1, PRDM4, ST7, FKBP6,
FOXJ2, ATXN7, RBM41, VPS50, CYP24A1, PI4K2A, PI4KB, DYNC1H1, SLC6A2, MDC1, IFT74, FHIP2B, FRAS1, TRANK1, GTPBP10, URGCP, SNTB2, TSHB, CYLC1, ZFC3H1, RFX3, CFAP43, DCLK2, LARP4B, SMARCA2,
ZNF117, RPA1, MME, IL9R, TRAM2, POLR1HASP, RUNX1, ZNF711, PLA2G2D, SUZ12, LYZL6, KIF20B, ZNF274, UPF3B, GINS3, MAP3K7, RBM19, PRY, SUGP2, BHLHE41, SEC24B, YOD1, TM9SF2, GCNT3, RGS20,
KRTAP2-4, SEMA6A, OR7A10, TREML2, FOXJ1, GFM1, SCUBE2, HS3ST1, ELP1, KIAA0753, ADAM28, EOGT, ZBTB33, ZPBP, FLRT1, ALOX12, THOC2, B4GALNT1, CDH4, PHTF1, E2F3, ICMT, NCAPD3, UVRAG, ADAM29,
ZNF432, TFCP2, ZNF35, TMEM164, AIFM1, AP3B1, IGSF9B, ZNF287, GON4L, SLC27A6, UBE2A, DDX52, CDCP1, SLC5A4, SETD2, CATSPERB, TMF1, RPS2, PSIP1, PGM1, XIAP, ESR1, PIGZ, LGI2, ZNF84,
MSANTD2, RAB40A, PCDH9, TRIP11, TRIM32, NIBAN1, MAML1, MCF2L, GAN, XPC, RRP1B, TRRAP, ANKRD17, CSF2RB, CCL18, SNRK, TFF1, RUFY1, TAS2R4, MICAL2, MCM9, MYCBP2, CD84, GJB5, TAS2R14,
PKD2, NPY1R, SLC35D1, SHCBP1L, BTN1A1, TAF5L, MITF, ZNF107, IL2RG, SLC5A7, PER3, SMARCC1, AP3D1, POF1B, GMEB1, DMP1, CIAPIN1, PI15, ALMS1, TNFRSF10B, HELLS, NOP14, PDE4A, CLDN8, USP47,
ZBBX, PROZ, KPNA1, BCL2L2, PPM1A, STC1, RNF216, MYO10, NUP98, ACO1, EFNA1, CT62, PLSCR2

Decreased expression (228):
GADD45B, IFITM3, IFITM2, RARA, NR1H2, SUCLG1, TUBA4A, ACOT8, CHPF, LILRP2, USF2, MICU1, ETFB, COTL1, ZFPL1, CTAG2, REEP5, CNGB3, ANXA6, VASP, CFDP1, APBB1IP, IFITM1, PPP2R1A, TAF1C,
FTL, SOCS3, UROS, ABCB11, HSPBP1, KLF3, AKIP1, DBP, MRPL2, SNAI1, PGAP6, TTLL1, CA5BP1, MYH7B, UFM1, ADSL, SH3TC1, MT1E, RENBP, FKBP1A, RNASEH2A, COMMD9, MAPRE3, TRIM3, SNRPB2,
C1orf159, UBE2M, TBC1D29P, IL6ST, RBMS3, MT1HL1, AP3S1, CAPZB, POLR2F, BPHL, PPP1R14B, KCNC4, NTAN1, PPP1CA, BIRC5, CD5L, ATF6B, UBE2NL, KLHDC3, LLGL1, PTMA, SORT1, GNG7, WNT16, ERI3,
PCDHB11, COL4A1, SCNN1G, NAP1L1, ABHD8, RAB40C, SPANXD, LYRM4, HOXA4, TRMT112, FGF21, CSDC2, SLC2A4RG, ICAM3, PLEKHO1, EMC6, COX5B, PLD3, DDX39A, RAB31, PTOV1, VNN2, MYL9, ERBB3, DDX50,
TUBA1A, C1QTNF1, PLOD1, TFAP2B, APOBEC3B, NXT1, MACROD1, ZNRD2, WASF1, CD79B, TOLLIP, CNPY3, TAGLN, KPTN, SCARB2, TNNT1, RBFOX1, LINC00623, TSPAN14, HTR5A, MTERF4, SEM1, PREP, EIF4EBP1, APAF1,
CDKN3, MGMT, PRR4, RRAS, GADD45G, NUDT3, EXOSC5, H2BC14, GUK1, GZMM, COX4I1, ABCG5, ISOC2, HOXA6, CDKN1C, FIBP, GET3, S100A7, CRCP, JUNB, DNAJC4, LPO, FNDC4, MED6, SELENOW,
SAC3D1, BFSP1, HDAC5, MECR, SSBP2, FZR1, BRMS1, GTF2A1, TRMT1, ART1, FST, NCDN, KCNC3, SCG5, SIRT2, SCNN1D, FLT3LG, MYL12B, RNF7, GDF11, GMFG, SCN1B, CYP3A7, KLHL1, CIAO1,
DDX6, MAP3K11, MRPL11, ARF3, CHKA, MGAT1, CD52, COX8A, MYL12A, PLA2G6, BAAT, PPP1R15A, CFP, BANF1, RWDD1, EFNA2, ADISSP, PTP4A3, KCNG1, DGKZ, NFE2L1, OLFML3, CYP3A4, DNASE2, OSM,
CNN3, AP2S1, NDFIP1, TBC1D22B, CCNK, SNN, RBM42, DOC2B, PRKAA1, UBE2S, PSMC4, CDK6, AIF1, ZNF669, TBCB, YIF1A, TBX10, PLK3, CHRM3, CDKN2B, NUTF2, TGFB1, HMGCL, VEGFB, SIKE1,
MCUB, CCND2, ORC3

Set: BRD-K45315294
